Gene list: Myocardin-Related Factors Required Cardiac GSE69726 1
Species: Mus musculus
Database: Enrichr library RNAseq Automatic GEO Signatures Mouse
Study: GSE69726
Set type: genes differentially expressed between conditions of a GEO RNA-seq study

Up-regulated or higher (250):
Grap2, Cnmd, Serpina3a, Selenop, Gm9923, Cirbp, Gm3173, Fbxl20, Thbs4, Itgad, Mxi1, Gm6736, Il33, Ttc33, Gm3383, Ctdsp2, Cdk19, Ezh1, Ctsf, Igfbp3, Rasd2, Rpl15-ps6, Mid1, Slc6a4, Inpp5k,
Crispld1, Vsig10, Acbd4, Tspyl5, Gm6644, Trp53inp1, Letm2, Pcna-ps2, Tecrl, Itpka, Eif4b, Adgrl3, Gm3194, Prm1, Bmf, H1f2, Gm3650, Csdc2, Mfap1a, Zfp120, Gpx3, Dram1, Marveld2, Arl5c, Dlx5,
Cfi, Ypel3, Tcp11l2, Kiz, Cdkn1b, Apoe, Cdc14b, Gm12138, Nipal3, Gm10409, Rit1, Fbxo32, Duox2, Btg1, Maco1, Lbp, Gm9625, Fmo2, Gng2, Dapp1, Gm3488, Ide, Tef, Nampt, Bbs4,
Selenbp1, Lamtor3l, Sgip1, Tbc1d22a, Kcnj3, Chrm2, Plscr4, Eya1, Pip4k2c, Adam22, Arrdc3, Tmtc1, Nr1d2, Cd24a, Eif3e, Cxcl1, Tmem179, Acoxl, Syf2, Amn1, Gm15626, Appl2, Dixdc1, BC003331, Pink1,
H2-T24, Gabrg3, Abca5, Inpp5f, Tent2-ps1, Gm3411, Rsrp1, Zfp949, Uri1, Serpina3i, Gsg1, Hydin, Gm12165, Gm8730, Gm3164, Mettl27, Rnf167, Aph1c, Chd9, Hebp1, Atp10d, Bmp10, Aph1b, Stard10, Ncoa4-ps,
Cyria, Adh6b, Pam, Ctso, Noct, Abtb1, Gm3020, Cecr2, Nppa, Sema5a, Cyp27a1, Elapor1, Calcoco1, Calca, Zfp280d, Pdcd4, Hlf, Fcgr2b, Pik3ip1, Gm2974, Erdr1x, Aagab, Pcmtd2, Sdc2, Zfp995,
Hbp1, Tlr6, Zfas1, Gm8494, Hltf, Gm12663, Ypel5, Slc49a4, Zc3h6, Tcap, Bnip3l, Ccng2, Gm9522, Heph, Mturn, Gm12293, Sfi1, Lrp3, Gm8797, Ankra2, Clu, Txndc16, Klhl24, Bcas3, Slc38a6,
Sgcg, Eif3j2, Crebrf, Gm12247, Zfp945, Gm10406, Gm10340, Ntf3, Mnmip1, Tpm3, Spon1, Gm6166, Ahcy, Fgfbp3, Kcnip1, Serinc3, Gm8108, Xaf1, Natd1, Cdk5rap1, Gm3373, Ccndbp1, Gm11224, Serpinb6b, Cyp1b1,
GM9747, Frem1, Gm3558, Cirsr, Msc, Nub1, Gm14226, Mbtd1, Chchd2l2, Epha4, Rorc, Maf, Il1rapl1, Chchd5, Kif6, Hdac11, Peg3, Slc19a3, Gm3252, Fbxl3, Unc13c, Wdr45, Sgtb, Brdt, Gm6685,
Scara5, Gabra3, Rbl2, Htra3, Capn6, Wdr86, Glmn, Dusp26, Abca1, Btaf1, Gbp6, Csrp2, Mid1-ps1, Ccdc28a, Pate13, Bpifc, Tdg-ps2, Enpp6, Rbpj-ps3, Pla2g7, Tgfa, Gm3500, Trf, Chp2, Cpeb1

Down-regulated or lower (250):
5830417I10Rik, Aars2, Abracl, Acta1, Acta2, Actb, Actc1, Afg1l, Ahcyl, Akr1b10, Alas1, Aldh5a1, Ampd3, Angptl3, Arln, Arsb, Asb2, Atp5f1d, Atp5mc1, Atpaf2, Bag2, Bcs1l, Bola3, Bpnt1, Btnl9,
Casq1, Ccdc187, Cd59a, Cend1, Ciapin1, Ckm, Ckmt2, Cmc2, Cmss1, Cmtm5, Cmya5, Cnn1, Cnn2, Coq9, Cox5a, Cox7a1, Cthrc1, Cyc1, Cyfip2, Cyp2u1, D830030K20Rik, Ddx4, Diras2, Dlat, Dlst,
Dnaja3, Dnajc15, Dnajc17, Dok7, Dusp18, Dynll2, E2f8, Ech1, Ecsit, Eif3j1, Ets1, Fabp5, Fam111a, Fam81a, Fbxl22, Fez2, Fgf11, Frmd5, Gapdh, Gatd3a, Gm10053, Cycs, Gm10557, Gm10709, Gm11868, Gm13456,
Gm13841, Gm14267, Gm28042, Gm28438, Gm3005, Gm3752, Gm8210, Gpi-ps, Gpld1, Gpr157, Gpr183, Gpr68, Gsap, Gvin1, Gvin3, Gvin4, Gys1, H2bc4, Hapln1, Has2, Hbb-bt, Hccs, Heatr5b, Hic1, Hmgcr,
Hspb6, Hspd1, Dap, Jmjd7, Kcne1, Kctd12b, Kif5c, Klhdc8a, Klhl32, Klhl9, Klk1b22, Kpna2, Ksr2, Ldlr, Leo1, Lig4, Lmnb2, Lrpprc, Lrrc4b, Lrtm1, Lynx1, Lyrm7, Mall, Map7d1, Mb,
Mcm8, Mfap1b, Mfn2, Mmachc, Mpc2, Mrm3, Mrpl34, Mrpl42, Mrpl45, Mrpl51, Mrpl55, Mrtfa, Mtfp1, Muc5b, Myl9, Nacc1, Ncoa4, Ndufa11, Ndufa5, Ndufab1, Ndufaf1, Ndufaf4, Ndufaf5, Ndufb10, Ndufb4,
Ndufs5, Ndufs8, Nme1, Npas4, Nr5a2, Nudt19, Nudt7, Obscn, Ogdh, Ogdhl, Oxnad1, Pak6, Papln, Pcdh1, Pcna, Pdhb, Peg10, Pgam2, Pgap2, Pgp, Phyhip, Pkhd1l1, Pla2g4b, Plekhb2, Ccn3,
Ppa1, Ppp1r1b, Ppp1r3e, Pptc7, Prdm16, Prdx3, Prep, Prxl2b, Psmb5, Pygm, Pyurf, Qrsl1, Rab5if, Reg3g, Riox2, RP23-179K7.3, RP24-274F20.4, Rps3a2, Rps3a3, Rsad1, Rsl1, Rtn4ip1, Rtraf, Sae1, Scgb3a2,
Sdha, Sema3c, Sema5b, Serpine1, Sertm1, Shank1, Slc16a3, Slc2a4rg-ps, Smtn, Sod2, Sprr2a1, Sqle, Stfa1, Stip1, Supv3l1, Sycp1, Tdg, Them6, Tll2, Tlx1, Tm6sf1, Tmem35a, Tmem70, Tpm2, Tpm3-rs7,
Trim12a, Trim17, Trim30d, Trim5, Trim72, Trpv3, Tsfm, Tstd3, Tuba4a, Tubb2a, Tubg1, Tufm, Ublcp1, Unc5a, Uqcrfs1, Uqcrq, Zbed4, Zfp142, Zfp264, Zfp429, Zfp456, Zfp672, Zfp738, Zfp932
